Gene set: BA-46-AB67_1uM
Species: Homo sapiens
Database: Harmonizome dataset NIBR DRUG-seq U2OS MoA Box Gene Expression Profiles
Description: Dose=1uM, Zantac, Histamine H2 Receptor Antagonists targeting HRH2 (Novartis, 3001055)
Link: https://pubchem.ncbi.nlm.nih.gov/compound/3001055
Set type: drug perturbation
Association: gene-drug perturbation associations by differential expression of gene following drug perturbation
Measurement: gene expression by RNA-seq

Decreased expression (6):
- MED24 (mediator complex subunit 24)
- GATB (glutamyl-tRNA amidotransferase subunit B)
- BORCS8 (BLOC-1 related complex subunit 8)
- SS18L1 (SS18L1 subunit of BAF chromatin remodeling complex)
- C6orf120 (chromosome 6 open reading frame 120)
- ILRUN (inflammation and lipid regulator with UBA-like and NBR1-like domains)
